# CPC006 HEPG2 6H-BRD-A81541225-10.0

Organism: Homo sapiens
Source: Enrichr library LINCS L1000 Chem Pert
Set type: genes differentially expressed after treatment with a drug or compound
Resource: https://clue.io/

Up-regulated or higher (113):
- CHD8 (chromodomain helicase DNA binding protein 8)
- EPOR (erythropoietin receptor)
- ZNF79 (zinc finger protein 79)
- CREB1 (cAMP responsive element binding protein 1)
- ATP11A (ATPase phospholipid transporting 11A)
- APBA1 (amyloid beta precursor protein binding family A member 1)
- CA14 (carbonic anhydrase 14)
- CLDN15 (claudin 15)
- ANGEL2 (angel homolog 2)
- SPAG7 (sperm associated antigen 7)
- RAD51C (RAD51 paralog C)
- LSM14A (LSM14A mRNA processing body assembly factor)
- EN1 (engrailed homeobox 1)
- ADH5 (alcohol dehydrogenase 5 (class III), chi polypeptide)
- ACSBG1 (acyl-CoA synthetase bubblegum family member 1)
- NALF1 (NALCN channel auxiliary factor 1)
- GPR22 (G protein-coupled receptor 22)
- CD6 (CD6 molecule)
- ADCY2 (adenylate cyclase 2)
- NPRL3 (NPR3 like, GATOR1 complex subunit)
- REEP5 (receptor accessory protein 5)
- BGN (biglycan)
- ANP32A (acidic nuclear phosphoprotein 32 family member A)
- CPNE6 (copine 6)
- LEPR (leptin receptor)
- GPR137 (G protein-coupled receptor 137)
- HEMK1 (HemK methyltransferase 1, mitochondrial release factors N(5)-glutamine)
- NABP1 (nucleic acid binding protein 1)
- GLP2R (glucagon like peptide 2 receptor)
- CCR9 (C-C motif chemokine receptor 9)
- AQP1 (aquaporin 1 (Colton blood group))
- FDFT1 (farnesyl-diphosphate farnesyltransferase 1)
- ZWINT (ZW10 interacting kinetochore protein)
- ZNF787 (zinc finger protein 787)
- ARIH1 (ariadne RBR E3 ubiquitin protein ligase 1)
- ENTREP3 (endosomal transmembrane epsin interactor 3)
- ZXDB (zinc finger X-linked duplicated B)
- FAIM (Fas apoptotic inhibitory molecule)
- CYLD (CYLD lysine 63 deubiquitinase)
- ZNHIT2 (zinc finger HIT-type containing 2)
- ZXDC (ZXD family zinc finger C)
- UTP14A (UTP14A small subunit processome component)
- ARHGAP35 (Rho GTPase activating protein 35)
- CCL25 (C-C motif chemokine ligand 25)
- FBXL12 (F-box and leucine rich repeat protein 12)
- SMNDC1 (survival motor neuron domain containing 1)
- PRKAR1B (protein kinase cAMP-dependent type I regulatory subunit beta)
- ADSL (adenylosuccinate lyase)
- KIF5C (kinesin family member 5C)
- ATP2B1 (ATPase plasma membrane Ca2+ transporting 1)
- LAP3 (leucine aminopeptidase 3)
- PRKAR1A (protein kinase cAMP-dependent type I regulatory subunit alpha)
- AKR1B1 (aldo-keto reductase family 1 member B)
- FGF5 (fibroblast growth factor 5)
- COL8A2 (collagen type VIII alpha 2 chain)
- HAGH (hydroxyacylglutathione hydrolase)
- ATP2C1 (ATPase secretory pathway Ca2+ transporting 1)
- CACNG5 (calcium voltage-gated channel auxiliary subunit gamma 5)
- BBIP1 (BBSome interacting protein 1)
- FERRY3 (FERRY endosomal RAB5 effector complex subunit 3)
- ACO2 (aconitase 2)
- CTBS (chitobiase)
- GRIK1 (glutamate ionotropic receptor kainate type subunit 1)
- IL27RA (interleukin 27 receptor subunit alpha)
- SH3BP5 (SH3 domain binding protein 5)
- DKK3 (dickkopf Wnt signaling pathway inhibitor 3)
- SLC14A2 (solute carrier family 14 member 2)
- C1orf35 (chromosome 1 open reading frame 35)
- SLC5A6 (solute carrier family 5 member 6)
- SYNGR3 (synaptogyrin 3)
- TCERG1 (transcription elongation regulator 1)
- HSD17B11 (hydroxysteroid 17-beta dehydrogenase 11)
- ACTL8 (actin like 8)
- NOSIP (nitric oxide synthase interacting protein)
- ZNHIT6 (zinc finger HIT-type containing 6)
- IKBKE (inhibitor of nuclear factor kappa B kinase subunit epsilon)
- ZNHIT3 (zinc finger HIT-type containing 3)
- COQ8A (coenzyme Q8A)
- ARID1A (AT-rich interaction domain 1A)
- CYP51A1 (cytochrome P450 family 51 subfamily A member 1)
- CEP85 (centrosomal protein 85)
- BCLAF1 (BCL2 associated transcription factor 1)
- PAN2 (poly(A) specific ribonuclease subunit PAN2)
- XPNPEP1 (X-prolyl aminopeptidase 1)
- CORO1A (coronin 1A)
- RAC2 (Rac family small GTPase 2)
- HMGN2 (high mobility group nucleosomal binding domain 2)
- COLQ (collagen like tail subunit of asymmetric acetylcholinesterase)
- FAM149B1 (family with sequence similarity 149 member B1)
- ZNF783 (zinc finger protein 783)
- ARHGEF2 (Rho/Rac guanine nucleotide exchange factor 2)
- CDC40 (cell division cycle 40)
- CPN2 (carboxypeptidase N subunit 2)
- BMP10 (bone morphogenetic protein 10)
- HNRNPAB (heterogeneous nuclear ribonucleoprotein A/B)
- CACNG4 (calcium voltage-gated channel auxiliary subunit gamma 4)
- HGD (homogentisate 1,2-dioxygenase)
- DHRS12 (dehydrogenase/reductase 12)
- DNASE1L3 (deoxyribonuclease 1L3)
- ATP2B3 (ATPase plasma membrane Ca2+ transporting 3)
- AASS (aminoadipate-semialdehyde synthase)
- NUSAP1 (nucleolar and spindle associated protein 1)
- HAS1 (hyaluronan synthase 1)
- JPT2 (Jupiter microtubule associated homolog 2)
- CDC42EP2 (CDC42 effector protein 2)
- CA4 (carbonic anhydrase 4)
- CARMIL1 (capping protein regulator and myosin 1 linker 1)
- EPB41L2 (erythrocyte membrane protein band 4.1 like 2)
- FGFR4 (fibroblast growth factor receptor 4)
- HDAC6 (histone deacetylase 6)
- CASP8 (caspase 8)
- SIRT3 (sirtuin 3)
- RBM15B (RNA binding motif protein 15B)

Down-regulated or lower (54):
- ACOT7 (acyl-CoA thioesterase 7)
- ADA (adenosine deaminase)
- AGGF1 (angiogenic factor with G-patch and FHA domains 1)
- ARHGAP28 (Rho GTPase activating protein 28)
- C6orf62 (chromosome 6 open reading frame 62)
- CA12 (carbonic anhydrase 12)
- CD3E (CD3 epsilon subunit of T-cell receptor complex)
- CDC16 (cell division cycle 16)
- CDK10 (cyclin dependent kinase 10)
- CENPC (centromere protein C)
- CHST3 (carbohydrate sulfotransferase 3)
- COPS7B (COP9 signalosome subunit 7B)
- COPS8 (COP9 signalosome subunit 8)
- CPOX (coproporphyrinogen oxidase)
- CRYGB (crystallin gamma B)
- CUL4B (cullin 4B)
- DOCK6 (dedicator of cytokinesis 6)
- DSG2 (desmoglein 2)
- EGFR (epidermal growth factor receptor)
- EML3 (EMAP like 3)
- EPS8L1 (EPS8 signaling adaptor L1)
- FAM135A (family with sequence similarity 135 member A)
- FAT1 (FAT atypical cadherin 1)
- FBXW4P1 (F-box and WD repeat domain containing 4 pseudogene 1)
- FN1 (fibronectin 1)
- HFE (homeostatic iron regulator)
- KAT8 (lysine acetyltransferase 8)
- KAZN (kazrin, periplakin interacting protein)
- KCNA2 (potassium voltage-gated channel subfamily A member 2)
- KIR3DL1 (killer cell immunoglobulin like receptor, three Ig domains and long cytoplasmic tail 1)
- KRT31 (keratin 31)
- NR2E3 (nuclear receptor subfamily 2 group E member 3)
- OXCT1 (3-oxoacid CoA-transferase 1)
- PLP1 (proteolipid protein 1)
- PLS3 (plastin 3)
- PLSCR2 (phospholipid scramblase 2)
- PLXDC1 (plexin domain containing 1)
- PLXNA1 (plexin A1)
- PODXL (podocalyxin like)
- PPIG (peptidylprolyl isomerase G)
- PRDX6 (peroxiredoxin 6)
- RFPL2 (ret finger protein like 2)
- RPL18 (ribosomal protein L18)
- SGF29 (SAGA complex associated factor 29)
- SLC22A1 (solute carrier family 22 member 1)
- SLC29A1 (solute carrier family 29 member 1 (Augustine blood group))
- SLC3A2 (solute carrier family 3 member 2)
- SPINK2 (serine peptidase inhibitor Kazal type 2)
- SRC (SRC proto-oncogene, non-receptor tyrosine kinase)
- SSTR3 (somatostatin receptor 3)
- TOP2A (DNA topoisomerase II alpha)
- TRAPPC13 (trafficking protein particle complex subunit 13)
- VCP (valosin containing protein)
- ZZEF1 (zinc finger ZZ-type and EF-hand domain containing 1)
